# Ncor1F Cd4Cre Vitro-Generated Th1 GSE138932 1

Organism: Mus musculus
Source: Enrichr library RNAseq Automatic GEO Signatures Mouse
Set type: genes differentially expressed between conditions of a GEO RNA-seq study

Up-regulated or higher (250):
Abcg1 Acaca Acvr2a Adam19 Ahnak Ahr Ajuba Ak1 Akap1 Akr1c18 Aldh4a1 Alg10 Ammecr1 Angptl4 Ano1 Apaf1 Aqr Arhgef12 Asb2 Atp2b1 Atxn1 Bach2 Bax Bcl6 Bcor
Bet1l Bmpr2 Bop1 Btaf1 Btbd19 Cad Calr Cass4 Ccar1 Ccl3 Ccng1 Ccr1 Cd200r1 Cd59b Cdc42se1 Cdk12 Cdk6 Cdk8 Cdkn1a Cep170b Chst2 Ckb Cldnd1 Cpox Cpt1a
Cpt1c Crip2 Crybg3 Csnk1g1 Cyb5d1 Cyp1a1 Ahrr Cyp1b1 Cyth4 Ddx21 Ddx27 Ddx3x Def8 Dennd2c Dgka Dlg2 Dstn Dusp3 Dyrk3 Eaf1 Ei24 Eif2b1 Eif4g1 Elf4 Emp1 Enc1
Ercc5 Erg F2rl3 Fam91a1 Fasn Fbxw9 Flna Flt3l Galnt6 Rgs16 Gdpd5 Gja1 Gm33707 Gna15 Gne Gnpda1 Gpr15 Gpr68 Gria3 Gss Gtf3c1 Gtse1 Gusb Havcr2 Heatr1
Hic1 Hipk3 Hivep3 Hmcn2 Cpd Id2 Idh3b Ier5 Igf2r Il18r1 Il1rl1 Irf2bpl Itgal Kdm6b Klhl2 Lancl3 Laptm5 Lax1 Lbh Lcp2 Lgals1 Lgals3 Lrrc8c Lrrk2 Maf
Malt1 Mapkapk3 Marcks Mbnl1 Mdm2 Mdn1 Med14 Mgat5 Mical1 Mpp2 Mpzl2 Mpzl3 Mtfr1l Mybbp1a Mybl1 Nagpa Nav2 Nek6 Nfatc1 Nol6 Nomo1 Nopchap1 Notch1 Nt5dc3 Pcnx4
Pdcd11 Pdpn Phactr2 Phlda3 Plec Plk3 Plod2 Plpbp Plxna1 Pmaip1 Pmm1 Pmm2 Podnl1 Pop1 Ppp2r3a Ppp5c Prdm1 Prdx6 Ptger2 Ptk2b Ptpn22 Ptpn7 Rara Rasgrp4 Rbm19
Rc3h1 Rgs1 Rgs12 Rgs3 Rhbdf2 Ric8a Rinl Rnf145 Rnf169 Rnf6 Robo3 Rorc Rtf2 Runx2 S100a10 Sacs Sbds Sema6d Septin2 Serpine2 Sesn2 Sh2d2a Shroom3 Ski Skil
Slc19a2 Slc37a2 Slc39a14 Slfn10 Spen Srp72 Ssbp4 Stab1 Sulf2 Synj2 Syt11 Tacc2 Tarbp1 Tbl1xr1 Polk Tfrc Tgfbr3 Tmppe Tnfrsf10b Tnfrsf26 Tnfsf4 Tnfsf8 Tnip3 Tpp1 Triap1
Trim66 Trp53inp1 Trps1 Tspan4 Ttc39b Twf1 Twsg1 Txnrd1 Uhmk1 Ulbp1 Urb1 Usp24 Usp34 Utp20 Utp4 Vav1 Vim Wdr3 Wdr35 Zfp385a Zfp608 Zfp750 Zmat3 Zmynd8

Down-regulated or lower (250):
Ifi209, Bmyc, Nsdhl, H2-Q6, Lipg, Shmt2, Crem, Armcx3, Mcm7, Etnk1, Nr4a3, App, Pde7a, Parp12, Litaf, Tbc1d30, Sp140, Fyb1, Armcx6, Ttc3, St8sia4, Psat1, Stat4, Fdps, Slc25a1,
Bnip3, Phf11b, Pttg1, Gm6548, Slfn5, Ncoa7, Nampt, Amigo2, Trafd1, Agrn, Slfn1, Dtx3l, Pcyt2, H2az2, Rad54l, Oas3, Trim30d, Sema4c, Mvd, Gtpbp2, H2-Q4, Ifit2, Ppp6r2, Pcgf5, Ntrk3,
Asns, Rere, B2m, Fam117b, Rnf213, Insig1, Acsl3, Cnn3, Shisa5, Psph, Aldoc, Actn1, Zdhhc2, Hap1, Lig1, Helz2, Dhx58, Daxx, Isg15, Stard4, Usp18, Oas1a, Nid1, Dpy19l3, Uba7,
Tnfrsf1b, Bex3, Timeless, Ifi27, Higd1a, Lgals9, Gcat, Map3k8, Sp100, Fignl1, Sidt1, Bbx, Sp110, Trim30a, Pou6f1, Stx4a, Ifi44, Rasa4, Il15ra, Ripk2, Pecam1, Dnpep, Pnp, AW011738, Zbp1,
C1qtnf12, Cbx4, Phc1, Arf4, Samhd1, Apbb1ip, Zfp395, Slfn8, Irf7, Ifi27l2a, Slc17a6, Pafah1b3, Trim25, H2-K2, Pip4p1, Ccr7, Vegfa, Pold1, Adar, Eif2ak2, Mthfd2, Dhcr7, Bard1, Psmb9, Rps23,
Fdft1, Bst2, Rigi, H2-Q7, Nub1, Oasl1, Atp8b4, Ddx60, Ttyh3, Stat2, Ifi35, Ccng2, Slc14a1, P2ry10, Phgdh, Mx2, Pik3ip1, Plxnc1, Oasl2, Pde8a, Aldh1l2, Scin, Rdh11, Nars1, Stc2,
Hycc1, H2-D1, Klf4, Cars1, Parp14, Gbp5, Notch2, Unc93b1, Sdc3, Usp25, Sik1, Slc43a3, Mov10, Scd1, Epsti1, Hsh2d, Syce2, Trim12c, Trim56, Mdh1, Parp9, Fads2, Wrn, H2-T22, Ccni,
Arsb, Xaf1, Kbtbd11, Rasgrp1, Gpx4, Rpl22l1, Trim34a, 9930111J21Rik2, Pck2, Ip6k1, Ifitm2, Atm, Plcxd2, Trib3, Tpi1, Zfp219, Pcmtd1, Rpl28, Nmi, Atmin, Cnot12, Lss, Cep57l1, Mthfd1l, Slc6a9,
Scpep1, Msmo1, Rassf2, H2-T24, Fads1, Nuak2, Hmgcs1, Acat2, H2-Q5, Ptprf, Lonp1, Avpi1, Hsf2, Rfc3, Vwa5a, Irf6, H2az1, Itgb3, H2-K1, Ifnar1, Cxcl10, Ncor1, Pdk1, Il10ra, Phip,
Tnfrsf18, Relb, H2-T23, Atl3, Pgm2, H2-T10, Phf11a, Tecr, Tdrd7, Usp28, Ccrl2, Gyg1, Dpp4, Phf10, Clic4, Cd40lg, Gramd2b, Herc6, Ptprk, Impa2, Oas2, Plxna3, Mettl8, Crim1, Wdr62

Study: GSE138932
